Gene list: CPC013 VCAP 24H-raltitrexed-10.0
Species: Homo sapiens
Database: Enrichr library LINCS L1000 Chem Pert
Set type: genes differentially expressed after treatment with a drug or compound
Resource: https://clue.io/

Up-regulated or higher (54):
- CRB1 (crumbs cell polarity complex component 1)
- PKIG (cAMP-dependent protein kinase inhibitor gamma)
- ATP9B (ATPase phospholipid transporting 9B)
- CA14 (carbonic anhydrase 14)
- AP3S2 (adaptor related protein complex 3 subunit sigma 2)
- H4C4 (H4 clustered histone 4)
- BLK (BLK proto-oncogene, Src family tyrosine kinase)
- ARID5B (AT-rich interaction domain 5B)
- ABCA6 (ATP binding cassette subfamily A member 6)
- SNCA (synuclein alpha)
- GPATCH8 (G-patch domain containing 8)
- TGFBR2 (transforming growth factor beta receptor 2)
- USP22 (ubiquitin specific peptidase 22)
- NUBP2 (NUBP iron-sulfur cluster assembly factor 2, cytosolic)
- CELF2 (CUGBP Elav-like family member 2)
- IKBKB (inhibitor of nuclear factor kappa B kinase subunit beta)
- EPRS1 (glutamyl-prolyl-tRNA synthetase 1)
- KYAT3 (kynurenine aminotransferase 3)
- RAB31 (RAB31, member RAS oncogene family)
- ALDH6A1 (aldehyde dehydrogenase 6 family member A1)
- KIAA0753 (KIAA0753)
- HRC (histidine rich calcium binding protein)
- CDC14A (cell division cycle 14A)
- CREBBP (CREB binding lysine acetyltransferase)
- CASKIN2 (CASK interacting protein 2)
- REX1BD (required for excision 1-B domain containing)
- SIKE1 (suppressor of IKBKE 1)
- AP2B1 (adaptor related protein complex 2 subunit beta 1)
- KXD1 (KxDL motif containing 1)
- IQGAP1 (IQ motif containing GTPase activating protein 1)
- PLS1 (plastin 1)
- EED (embryonic ectoderm development)
- ABCA5 (ATP binding cassette subfamily A member 5)
- LOXL1 (lysyl oxidase like 1)
- CD84 (CD84 molecule)
- CD320 (CD320 molecule)
- EVA1B (eva-1 homolog B)
- CLN3 (CLN3 lysosomal/endosomal transmembrane protein, battenin)
- STK10 (serine/threonine kinase 10)
- FOLH1 (folate hydrolase 1)
- GINS3 (GINS complex subunit 3)
- ATXN7L1 (ataxin 7 like 1)
- GAA (alpha glucosidase)
- BCAT1 (branched chain amino acid transaminase 1)
- MLLT11 (MLLT11 transcription factor 7 cofactor)
- ATG12 (autophagy related 12)
- HEMK1 (HemK methyltransferase 1, mitochondrial release factors N(5)-glutamine)
- CRNN (cornulin)
- BAIAP2 (BAR/IMD domain containing adaptor protein 2)
- FEV (FEV transcription factor, ETS family member)
- CXCR1 (C-X-C motif chemokine receptor 1)
- RPL31 (ribosomal protein L31)
- ART3 (ADP-ribosyltransferase 3 (inactive))
- ERBB3 (erb-b2 receptor tyrosine kinase 3)

Down-regulated or lower (64):
- ABCC6 (ATP binding cassette subfamily C member 6)
- ACVR1B (activin A receptor type 1B)
- ACVR2A (activin A receptor type 2A)
- ADCY9 (adenylate cyclase 9)
- AKAP7 (A-kinase anchoring protein 7)
- ANK2 (ankyrin 2)
- AOX1 (aldehyde oxidase 1)
- APMAP (adipocyte plasma membrane associated protein)
- ARHGEF18 (Rho/Rac guanine nucleotide exchange factor 18)
- ATF1 (activating transcription factor 1)
- ATP2B1 (ATPase plasma membrane Ca2+ transporting 1)
- BAD (BCL2 associated agonist of cell death)
- CALU (calumenin)
- CDK16 (cyclin dependent kinase 16)
- DAXX (death domain associated protein)
- DLEC1 (DLEC1 cilia and flagella associated protein)
- DPT (dermatopontin)
- EI24 (EI24 autophagy associated transmembrane protein)
- ENSA (endosulfine alpha)
- EPHX2 (epoxide hydrolase 2)
- FRMPD4 (FERM and PDZ domain containing 4)
- H2BC8 (H2B clustered histone 8)
- HMBS (hydroxymethylbilane synthase)
- ID3 (inhibitor of DNA binding 3)
- ID4 (inhibitor of DNA binding 4)
- IGFALS (insulin like growth factor binding protein acid labile subunit)
- IMPDH1 (inosine monophosphate dehydrogenase 1)
- KAT8 (lysine acetyltransferase 8)
- KCNA10 (potassium voltage-gated channel subfamily A member 10)
- KCNA2 (potassium voltage-gated channel subfamily A member 2)
- KCNMA1 (potassium calcium-activated channel subfamily M alpha 1)
- KLK13 (kallikrein related peptidase 13)
- LETM1 (leucine zipper and EF-hand containing transmembrane protein 1)
- LHX1 (LIM homeobox 1)
- LSR (lipolysis stimulated lipoprotein receptor)
- MAB21L1 (mab-21 like 1)
- MFNG (MFNG O-fucosylpeptide 3-beta-N-acetylglucosaminyltransferase)
- NPAS2 (neuronal PAS domain protein 2)
- NPM1 (nucleophosmin 1)
- NPM3 (nucleophosmin/nucleoplasmin 3)
- NR4A2 (nuclear receptor subfamily 4 group A member 2)
- OGDH (oxoglutarate dehydrogenase)
- OXCT1 (3-oxoacid CoA-transferase 1)
- P4HA2 (prolyl 4-hydroxylase subunit alpha 2)
- PLEKHH3 (pleckstrin homology, MyTH4 and FERM domain containing H3)
- PPIA (peptidylprolyl isomerase A)
- PPP4C (protein phosphatase 4 catalytic subunit)
- RALBP1 (ralA binding protein 1)
- SMC3 (structural maintenance of chromosomes 3)
- TAOK2 (TAO kinase 2)
- TBC1D1 (TBC1 domain family member 1)
- TEAD3 (TEA domain transcription factor 3)
- TGFBR2 (transforming growth factor beta receptor 2)
- TLR5 (toll like receptor 5)
- TRPM3 (transient receptor potential cation channel subfamily M member 3)
- ZNF329 (zinc finger protein 329)
- ZNF783 (zinc finger protein 783)
- ZNF787 (zinc finger protein 787)
- ZNF79 (zinc finger protein 79)
- ZNF839 (zinc finger protein 839)
- ZNHIT3 (zinc finger HIT-type containing 3)
- ZNHIT6 (zinc finger HIT-type containing 6)
- ZNRF4 (zinc and ring finger 4)
- ZRSR2 (zinc finger CCCH-type, RNA binding motif and serine/arginine rich 2)
